Organism: Homo sapiens
Source: Harmonizome dataset Tahoe Therapeutics Tahoe 100M Perturbation Atlas
Set type: drug perturbation
Association: gene-drug perturbation associations by differential expression of gene following drug perturbation
Measurement: gene expression by RNA-seq

Increased expression (100):
- CD36 (CD36 molecule (CD36 blood group))
- EGFR (epidermal growth factor receptor)
- IMMP2L (inner mitochondrial membrane peptidase subunit 2)
- SERPINB1 (serpin family B member 1)
- ATXN1 (ataxin 1)
- CCSER1 (coiled-coil serine rich protein 1)
- SMYD3 (SET and MYND domain containing 3)
- FAT1 (FAT atypical cadherin 1)
- FHIT (fragile histidine triad diadenosine triphosphatase)
- CENPF (centromere protein F)
- KITLG (KIT ligand)
- RAD51B (RAD51 paralog B)
- RNF43 (ring finger protein 43)
- AXIN2 (axin 2)
- MTUS1 (microtubule associated scaffold protein 1)
- RALGPS2 (Ral GEF with PH domain and SH3 binding motif 2)
- LAMA4 (laminin subunit alpha 4)
- NCEH1 (neutral cholesterol ester hydrolase 1)
- MT2A (metallothionein 2A)
- AREG (amphiregulin)
- SIPA1L1 (signal induced proliferation associated 1 like 1)
- OXR1 (oxidation resistance 1)
- ITGA2 (integrin subunit alpha 2)
- MBNL1 (muscleblind like splicing regulator 1)
- PDE4B (phosphodiesterase 4B)
- NAALADL2 (N-acetylated alpha-linked acidic dipeptidase like 2)
- ARL15 (ARF like GTPase 15)
- TGFBR2 (transforming growth factor beta receptor 2)
- SPRED2 (sprouty related EVH1 domain containing 2)
- MKI67 (marker of proliferation Ki-67)
- TOP2A (DNA topoisomerase II alpha)
- TBC1D5 (TBC1 domain family member 5)
- KIAA0040 (KIAA0040)
- DIAPH3 (diaphanous related formin 3)
- CTSB (cathepsin B)
- SPIDR (scaffold protein involved in DNA repair)
- DPY19L1 (dpy-19 like C-mannosyltransferase 1)
- NR4A2 (nuclear receptor subfamily 4 group A member 2)
- SLC30A10 (solute carrier family 30 member 10)
- RAPGEF2 (Rap guanine nucleotide exchange factor 2)
- CRACD (capping protein inhibiting regulator of actin dynamics)
- EVA1C (eva-1 homolog C)
- OSBPL10 (oxysterol binding protein like 10)
- YAP1 (Yes1 associated transcriptional regulator)
- GNAT3 (G protein subunit alpha transducin 3)
- FOXP1 (forkhead box P1)
- EDAR (ectodysplasin A receptor)
- ERC1 (ELKS/RAB6-interacting/CAST family member 1)
- PDE4D (phosphodiesterase 4D)
- CPOX (coproporphyrinogen oxidase)
- SAMD5 (sterile alpha motif domain containing 5)
- PRELID2 (PRELI domain containing 2)
- NFE2L2 (NFE2 like bZIP transcription factor 2)
- ZNRF3 (zinc and ring finger 3)
- PRKDC (protein kinase, DNA-activated, catalytic subunit)
- R3HDM1 (R3H domain containing 1)
- KLF12 (KLF transcription factor 12)
- GNG4 (G protein subunit gamma 4)
- SEL1L3 (SEL1L family member 3)
- USP34 (ubiquitin specific peptidase 34)
- YWHAZ (tyrosine 3-monooxygenase/tryptophan 5-monooxygenase activation protein zeta)
- DCBLD2 (discoidin, CUB and LCCL domain containing 2)
- NIN (ninein)
- VPS13B (vacuolar protein sorting 13 homolog B)
- PHLDA1 (pleckstrin homology like domain family A member 1)
- BABAM2 (BRISC and BRCA1 A complex member 2)
- TGFB2 (transforming growth factor beta 2)
- SCFD1 (sec1 family domain containing 1)
- RB1CC1 (RB1 inducible coiled-coil 1)
- ZBTB20 (zinc finger and BTB domain containing 20)
- EGLN1 (egl-9 family hypoxia inducible factor 1)
- KLF6 (KLF transcription factor 6)
- APBB2 (amyloid beta precursor protein binding family B member 2)
- FBXL4 (F-box and leucine rich repeat protein 4)
- PARD3B (par-3 family cell polarity regulator beta)
- TNS3 (tensin 3)
- UMAD1 (UBAP1-MVB12-associated (UMA) domain containing 1)
- PKP4 (plakophilin 4)
- YBX3 (Y-box binding protein 3)
- RRM2 (ribonucleotide reductase regulatory subunit M2)
- WDPCP (WD repeat containing planar cell polarity effector)
- PHF3 (PHD finger protein 3)
- SLCO1B3 (solute carrier organic anion transporter family member 1B3)
- DDX50 (DExD-box helicase 50)
- ARL5B (ARF like GTPase 5B)
- LPGAT1 (lysophosphatidylglycerol acyltransferase 1)
- MPP2 (MAGUK p55 scaffold protein 2)
- SYNE2 (spectrin repeat containing nuclear envelope protein 2)
- SHTN1 (shootin 1)
- NRIP1 (nuclear receptor interacting protein 1)
- ZHX2 (zinc fingers and homeoboxes 2)
- AVL9 (AVL9 cell migration associated)
- ANK3 (ankyrin 3)
- ALCAM (activated leukocyte cell adhesion molecule)
- RFFL (ring finger and FYVE like domain containing E3 ubiquitin protein ligase)
- DOCK1 (dedicator of cytokinesis 1)
- FOCAD (focadhesin)
- MAP3K5 (mitogen-activated protein kinase kinase kinase 5)
- MACC1 (MET transcriptional regulator MACC1)
- CENPP (centromere protein P)

Decreased expression (100):
PTMA, HSPA5, TPT1, RPS27A, IER3, UBC, RPL35A, HSP90AB1, ACTG1, RPL26, RPL37A, EEF2, TMSB10, LAMB3, RPL23, RPS3, PCBP2, RPS24, CD55, VCL, CANX, RPL31, HSP90B1, RPL9, HDAC2,
RPS8, GAPDH, PABPC1, FRAS1, EIF1, RPL34, LDHA, HLA-B, S100A6, RAB1A, NDRG1, SFPQ, RPS14, POLR2A, NAP1L1, RPS25, ERO1A, IGFBP3, DSCAM, ENO1, P4HA1, FBXO11, CTNNA1, EEF1G, YWHAE,
RPS17, PPP2R2A, SETD5, AKAP12, ZNF292, VIM, NPM1, HNRNPH1, TAF1D, GPRC5A, RPS13, RPS5, ARL6IP1, RBM39, RPL7A, RPL5, AHNAK, P4HB, RPS6KA5, GARS1, RACK1, CTNND1, ATP5F1B, PERP, RCOR1,
RPL19, ARIH1, ANKRD17, ZCCHC7, TSC22D2, RPL28, TOP1, RHEB, GLG1, WSB1, RPL8, GNB1, MARK3, ESYT2, FTL, KDM3A, ASPH, CNOT1, HILPDA, PDIA6, CD9, DSTN, YTHDC1, RAB6A, TPM4

Set: Retinoic acid_SW48
Retinoic acid perturbation in SW48 cell line (Tahoe Therapeutics)
